Set: PTPN2
Species: Homo sapiens
Database: Harmonizome dataset LINCS L1000 CMAP CRISPR Knockout Consensus Signatures
Description: protein tyrosine phosphatase, non-receptor type 2. The protein encoded by this gene is a member of the protein tyrosine phosphatase (PTP) family. Members of the PTP family share a highly conserved catalytic motif, which is essential for the catalytic activity. PTPs are known to be signaling molecules that regulate a variety of cellular processes including cell growth, differentiation, mitotic cycle, and oncogenic transformation. Epidermal growth factor receptor and the adaptor protein Shc were reported to be substrates of this PTP, which suggested the roles in growth factor mediated cell signaling. Multiple alternatively spliced transcript variants encoding different isoforms have been found. Two highly related but distinctly processed pseudogenes that localize to chromosomes 1 and 13, respectively, have been reported. [provided by RefSeq, May 2011] (NCBI Entrez Gene Database, 5771)
Link: https://ncbi.nlm.nih.gov/gene/5771
Set type: gene perturbation
Association: gene-gene associations by differential expression of gene A following perturbation of gene B
Measurement: gene expression by L1000 assay

Increased expression (249):
CSTA, KRT14, IFI27, FABP5, AKR1B10, S100A7, TUBB2A, FCGBP, ATF3, AQP3, PEG10, KRT5, KYNU, CRABP2, KRT15, SRPX, TACSTD2, CXCL8, TRIM29, HSPA1A, TM4SF1, DLK1, S100P, TYRP1, TFAP2C,
CD36, CD93, DEFB1, HSPB1, SERPINB2, CCN2, DSP, TNFAIP3, KLF6, PERP, F2RL1, ROBO1, FABP4, HMGCS1, LY6D, ACTA2, MX1, CLDN8, CDKN1A, LYPD3, HEY1, COL6A3, CYP4B1, CRABP1, ZNF706,
SGCE, CCL20, S100A9, NEBL, IFI16, PIP, LCN2, TMEM45A, CRYAB, FXYD3, KLF10, GPM6B, CSRP2, SPRR1B, ISLR, KLF4, GPX2, KRT6A, ISG15, JPT1, NES, PTHLH, MARCKS, S100A8, LGALS13,
APOD, CTSC, ANXA1, PI3, S100A10, SPINK5, S100A14, IFI44, KRT1, ZBTB10, FGF13, VWF, MAGEA3, KCTD12, FAR2, CRYBG1, ABCG2, AKR1C2, MCL1, THBS2, KRT6B, TMEM255A, DHRS2, SERPINB5, VAMP8,
COL15A1, CALML5, CLCA2, SELE, CDH5, TFPI, LORICRIN, FGFBP1, SPRR2B, IER5, CXCL12, FABP7, PITX3, TXN, EGR2, LGALS3BP, DKK1, GAS1, OLFML2A, SEMA5A, AHNAK2, PDGFRL, GPRC5A, ISG20, MYO1B,
DCN, APOLD1, AKAP12, LAMA4, COL14A1, SFN, COG7, LAMA2, MAF, SLC35A3, IFNGR1, ALCAM, THBS1, XIC, DSG1, CXCL2, MCAM, MTUS1, S100A11, MGP, MATN2, LY96, HOPX, ALOX5AP, AREG,
DDX11, CALML3, AZIN1, KLK11, MCUR1, PLLP, MAGEA12, SPRR3, GLOD4, MSMB, HOMER1, EFNA1, ATOX1, ACTG2, SSBP2, SPRR1A, SLC18A1, IKBKE, CD69, SERPINA3, KRT23, YWHAZ, PTGER4, ID3, TUBB2B,
MREG, OLFML1, RGS1, LSM5, C1QA, SIK1, LAMP3, GABRP, SMPDL3A, RIPK2, PABPC3, OGN, SYNM, KRT17, PKP1, GALNT6, RRAGD, PCOLCE, LPAR6, SCGB2A2, THBD, ICAM2, CMAHP, PEG3, MB,
TSPAN3, PALMD, OPN3, MAP1LC3B, RGCC, MYLK, YBX3, TARP, DMAC2L, MIA, HPGD, ADH5, LYPLA1, EPB41L4B, NID1, SASH1, TMEM131L, RNASE6, A2M, IRF6, CYP1B1, AHR, COX7A1, AKR1C1, DSC2,
WWTR1, MMP19, MDK, IFIT1, RELN, GCNT3, GNG11, RAB9A, CX3CL1, GAS2, TP63, IFI44L, VEGFD, SEMA3C, MYOF, TCIM, SERINC5, GOLT1B, ETNK1, MYO1C, AFP, SERPINB3, CDH3, RBMS1

Decreased expression (250):
DNAJA3 CHAC1 MICAL2 MBOAT7 NRGN ZBTB18 CA2 CXCL9 CHI3L1 TMEM158 LGR5 RXRA PRDX2 PIN1 TGFB1 PPP1R1A GANAB GRIA2 GNA11 MYBL1 CSRP3 CHST2 PKM SMAD7 SLC6A8
SCD EIF1AY CCNL2 SLC37A4 PLD3 ACTN1 GLUL DVL1 CRLF1 BEX1 LTBP2 FASN RERE ECHDC2 DDAH1 ADCY1 EML3 NTS CD46 TXLNA IDO1 ARNT2 TLE5 KCNJ15 FADS1
SHMT2 PLAAT3 KCTD14 MGRN1 CBX6 TESC COL11A1 PRKCB EDRF1 LSR CRYM LRIG1 RAPSN AKT1 SLC14A1 CTBP2 SRC NCKIPSD ABCC4 LMO3 PCP4 PAK1 KDM5D ST18 CD40
RAP1GAP LDOC1 SRP9 KLHDC3 MECOM CNPY3 CCR2 COQ8A DGKZ EPHB2 GNAO1 ALDH2 EPHA4 WASF1 PF4 ROGDI DHFR NPY1R ARPP19 PLOD2 FGL2 RALGDS ENO2 NSMF G0S2
PRKCZ DENND4B TIMELESS MYRF LIMD2 ABHD17A PCCB PURA CCDC92 CCL2 ESPL1 TLN1 TMEM259 IPO9 PGAM1 EPHX1 ALDH6A1 EXT1 P3H2 PMM1 CBS HERPUD1 BMP4 PTK2 HOXB6
SLC35E2B IPO13 TNNT1 IDH2 PDE10A SRRM2 SLC39A14 ANKRD10 RAD23A PNPLA6 ANAPC2 NEO1 CXCL11 GCAT PRRC2A GSTT1 CPSF1 CNOT3 CSF3R AP2M1 ATP13A3 LMNB2 ELOVL5 TPSAB1 CCL4
P4HB GPX1 CEACAM8 CA9 MTHFD1 SLC38A1 BTF3P11 GBP1 PFKM SDF4 TM7SF2 CBX7 PIEZO1 PPP1CC CDC20 HBD ACTN4 LRP8 FAM120A INTS1 SNRNP70 TNFAIP2 PLXNA2 MARS1 SLC25A22
INPP5A RBM38 YKT6 RNASE2 STX3 MOK CLEC10A PKP4 PIP5K1B MAP2K1 PHACTR2 CA11 GZMB PRKCSH CCKBR HAPLN1 ZDHHC6 MNAT1 SLC17A3 UBE2M GRK2 FBXO5 PAX6 SKIC2 SSX2IP
CDCP1 HP POLR2L FEM1B E2F2 LOX SREBF1 GPR88 CNNM3 SNX5 TSPAN4 HMGN5 BCHE TRIM28 PDPK1 RBM34 TAF5 MTA1 CAMKK2 TCERG1 OGDH BTBD2 SCAND1 NAPA MYT1L
MMP12 TST CLDN1 GLYR1 HOOK2 ERBB4 SIRPA CLASRP CRKL CTSZ METRN TBL1X FZD5 SLCO4A1 ABCC3 EMP3 ADAP1 PTPN4 SNAP25 PLAAT1 HNRNPA3 CXCR2 ACADVL SYNE2 SKP2
